Gene set: CRCGN015_HEPG2_48H:D17
Species: Homo sapiens
Database: Harmonizome dataset Carcinogenome Chemical Perturbation Carcinogenicity Signatures
Description: n-butyl chloride 34.33 um perturbation at 48 h in HEPG2 (Carcinogenome)
Set type: small molecule perturbation
Association: gene-small molecule perturbation associations by differential expression of gene following small molecule perturbation
Measurement: gene expression by L1000 assay

Increased expression (1000):
S1PR2, CLBA1, KCTD17, SSTR3, HSFX2, KCNA10, IKZF4, ARPIN-AP3S2, OVOL3, HTR6, PTP4A3, MPPED1, APOBEC3F, KCTD7, SCT, USP19, CNGA1, SEMA6B, FOXN1, JMJD7, SPEF1, DNAL4, TBX4, ADGRB1, EPHX3,
MPIG6B, FOS, RBMS3, GRK1, CARD14, PRDM8, ANO1, CTC1, DNAH7, IL36A, CHRNG, BAD, ASIC4, GPRC5D, PDE6A, INO80D, SAMD14, SLC26A1, TBC1D2, ZNF671, S100A5, TP53TG5, RNLS, TMSB4Y, DLX6,
IL21, VPS39, EPHA4, CHRM4, KIFBP, NUCB2, POLL, UPK1B, SFTPB, BAHD1, GPR37L1, KCNQ4, PLEKHA4, DNAAF8, DHX57, RBP3, RAB3A, KCNH4, ZNF205, HYAL4, FUT5, OXT, SLC52A1, PZP, ITPKC,
KRT3, PDCD1, TSC22D4, ADAM12, WFDC2, NGB, MAP3K6, CPLANE2, CCNO, ABCA3, RAX, STX11, ROM1, NOD1, NXF3, SLC9A5, TPSD1, HAND2, KCNIP2, PIAS3, POM121L2, NEK11, ZNF148, HPSE2, CNTFR,
DNAJB2, TUT1, FCER2, SCN5A, TYW1, DTNB, AIRE, MCTP2, PFKFB4, SLC28A1, OR10H1, ASB6, PDE1B, PLCH2, PAOX, GP1BA, SLC6A11, OR3A3, CELA2B, SLC16A8, PCDHB13, KCNJ9, BARX2, DOCK2, CYP2C19,
FGF17, REEP2, ABCG4, PRH1, PDE6B, HROB, TSPYL5, NAA11, HEYL, ADAMTSL4, LTBP1, CATSPERH, PDE7B, PRDM1, GPR132, COXFA4, GRPR, C1QL1, CCDC7, TLE6, PPIL6, PNMA3, CETN1, TREML2, GRM4,
GSTT4, LRRC36, ZFPM1, PSPN, DRD5, SIPA1L1, ALPG, P3H3, DNAAF11, GPR27, GPR52, PRB3, EVX1, MOK, BBOF1, DKKL1, GDF5, WNT2B, AMHR2, METTL18, ZNF324B, KCNG2, IHH, SEPTIN5, KCNF1,
OPRL1, BDNF, GNB3, CHST2, CISD1, TAAR5, TMPRSS5, RDH16, SHPK, GLRA2, GFRA3, PCDHB12, EIF4ENIF1, NEUROG3, CEND1, DEF6, MAP3K10, FEV, PRRG3, ODAD2, ZNF35, GJA3, NOTCH2, BCORL1, CYP2W1,
CCKAR, CHIA, AMBN, CAMK2B, DCHS2, NKX6-1, SPAM1, GNL1, GFER, RABGEF1, PDIA2, TRPV4, SOCS1, ADRB3, CUEDC1, DOK1, RSPH10B2, HRH2, PGLYRP4, CBY1, TET3, MNMIP1, PHF7, OR1F1, KCNC3,
KIF25, FGF23, TUBA4B, DRC4, ATP12A, STOML1, HYI, MYBPC3, TSSK1B, MAP3K19, PPIH, AGAP2, CHRNB2, REM1, S100G, SDK2, FLRT1, PCDHGA10, FKBP6, MS4A5, CDK5RAP2, CIRSR, CT55, SFTPC, SUOX,
ADNP, NTSR1, CCDC9, GPR162, TREX2, PRKCG, FOXP3, RARA, CBX5, NKX2-1, TGM5, GJD2, CCDC30, SLC13A4, SPIDR, PRDM5, MYL5, PRDM16, RUBCN, FXYD7, EGFL6, PCDHB1, GPR183, GLB1L, OR1G1,
CHRNA10, MSI1, ESR1, CUL9, CENPO, ZNF592, DRP2, ZNF83, TMEM131, TSPO2, CAMK1G, EYA3, SMG6, TAS2R4, STAT5A, DDR2, SLC5A5, CCL24, NOVA2, OR2H1, LY6G6F-LY6G6D, ADCYAP1R1, MYL7, DNAAF1, MGAT5,
VPS9D1, KCNK5, LUZP4, NUDCD3, NCR1, RBPJL, ZMYND10, MKRN3, CDH4, PRB4, TBXAS1, SCRN1, PFKFB1, TVP23B, EML3, SPAG8, SMARCA5, FIP1L1, SHCBP1L, EEF1AKMT4-ECE2, PRSS21, ACTL7B, CACNA1G, INPP5J, SCN4A,
DLK2, KRT75, ZNF606, ZPBP, ADGRF1, KRT15, APOL5, CENPC, MORN1, OXCT2, SCRT1, UNC5C, UAP1, CASS4, CUL7, CEACAM21, NCR2, ROS1, AQP6, LIM2, PORCN, CHRNA2, NPY4R2, SIPA1, AANAT,
GBX1, TUBA8, FAM53B, MATN1, RBM15B, CNGB1, IRF2, PER1, H1-1, HLA-DRB3, HGSNAT, NSD1, MYH13, CD5, RPH3A, LGALS14, KCNA4, RPGRIP1, SPTBN5, THRA, NEK1, SLC22A7, WDTC1, XYLT2, PARP3,
NRTN, KLK14, OBP2A, PLA2G3, GTF3C5, FANCC, TLR6, CXCR3, BRAF, KLHL36, EPHB6, CSPG5, EFNB2, NCAN, XYLT1, FAAP20, IL13, ACSBG2, NBAS, SLC5A7, HERC3, GALR2, ARR3, ENTHD1, P2RX3,
CD40LG, CR1, CHRD, SLAMF1, SMPD3, KCTD2, LINC02210-CRHR1, SMARCAL1, WNT5B, WDR25, HAMP, PAX7, PLCB2, HOXD9, VPS35L, CEACAM4, PARD6B, ITGA10, PACSIN3, UBXN1, ALOXE3, DNAH9, PDE6G, FARP2, CFAP74,
CORT, ACOX3, UPK1A, IL36RN, IQSEC3, ZFP64, BARX1, NMBR, PMM1, FZD8, KISS1, FURIN, KRT37, AVPR2, CLUL1, PRRX2, VPS50, CEP250, CSTPP1, KCNE2, IQCE, TNNT3, TCP10L, BRS3, NR4A1,
CLEC4M, SSPN, PRSS53, ADH7, HRH3, PHF13, NFIX, GATA1, CRMP1, DHX58, SH3PXD2A, CD248, GPR173, WDR4, INS, DLGAP1, OBSCN, CRX, OR10H3, CRTC1, EBF2, SMCP, RPL10L, KYAT1, CYP1A2,
GRIP2, CD33, TNP1, TRPV1, CACNA1B, CHRNA4, SZT2, UNC93B1, WDR44, CCR6, DNASE1L2, LMX1B, GPATCH3, PRKACG, IFNB1, PFKFB2, PAX1, VRTN, CTF1, NKX2-8, UCP3, RBM4B, GCGR, IFNA13, DNAJC17,
TAF1, PCDHB3, CEMP1, SCYL3, ZNF750, MRPL19, PRM2, ALX3, GRIK4, SCNN1B, LPAR1, POU3F3, RFX1, ARFGAP2, ADRA2C, SPRR3, ABL1, STX5, LOC124903372, PCDHGA9, ACVR2B, ODF1, SIRT3, LOC107985101, DUX4,
GUCY2F, DDR1, PLEKHG5, POMT2, SPOUT1, PHOX2A, BBS1, KRCC1, FAM124B, GPN1, RAB27B, SPMAP2, HTR1B, CEBPZ, CAMKV, ZNF589, CCIN, FMO4, PIK3R5, AQP5, CTSO, LGI2, KCNQ3, ZNF862, SHC3,
PADI1, GRTP1, B4GALNT1, CPNE6, HNF1B, SHBG, IL1RAPL2, TRHR, PIM2, PLSCR2, RAB3IL1, OR1D2, SLC22A14, HTR3B, ADAM29, DDN, BSPRY, CD209, CACNG2, NYX, CRELD1, ITGA2B, SCTR, PLA2G4B, ICA1,
CRYBB2, SYK, OR7A17, SYNGAP1, AMBRA1, RNASE6, ICAM5, AIPL1, TMEM165, SLCO1B3, LHX5, MTHFSD, C4BPA, CSF2RA, CHST7, KRT33B, ZNF135, SERPINB3, PRR16, TUBA3C, GPR75, DEPDC5, TCEANC2, POU2F2, GRK6,
N4BP3, NEUROG1, TEC, CAV3, EYA2, HAP1, CCDC134, B3GAT1, PRB2, SHANK2, GNAT1, ALK, MAPK7, ERMAP, ZIM3, PLCD1, CFAP45, IL22, ETV3, IL9R, SFTPD, GFRA2, MYOD1, DSG3, DLEC1,
HCN2, KCNJ5, PHF21A, GLP1R, PCDHB6, GSTP1, FOLR2, ZNF839, DNAH6, ZNF282, GCNT1, FGF6, BCL2L11, ALOX12, LMO7, CHRND, CCDC92, RDH8, RTN3, CDK20, APOBEC3G, CPLX3, IL3RA, ZNF688, HBQ1,
FSTL4, WSCD1, COLEC10, IRX4, PPIE, COLQ, ST3GAL5, B4GALT3, VGLL4, ARHGAP28, RGS1, AMELY, UCMA, LOC114841035, CRHR2, NGF, PROP1, GLI1, SLC5A2, GUCA1B, RIN1, STRA6, DDX51, SOX21, NANOS1,
NEU2, KIR2DS2, PEAK1, CDK5R1, FAT2, CACFD1, TNRC6B, PKP1, ACAD10, TCN2, TRPC7, TLR5, DCX, TNFAIP6, RNF216, KSR1, PRKCQ, PAPPA2, ACTN3, SELPLG, VPS11, BIRC7, GML, GPR31, NTN1,
STIM1, BCKDHA, CEP131, MIER2, NDOR1, CCDC57, ADRA1D, AMH, TNFAIP8, MIA, PRR3, FBXO34, ATP8B2, ZBTB22, TSPYL2, HOXC8, TNK2, TWIST1, NPFFR1, MAGEL2, ADGRB2, TNFRSF1B, ARL3, TIPARP, SAA2,
PRKCE, PNLIPRP1, NLGN3, ELAPOR1, HTR1A, RAG1, PEX12, NHEJ1, MMP17, B9D1, CCDC106, FOXO4, CPNE7, OR2F1, ADRA2B, CCN6, LFNG, ZNF154, HLA-DOB, IQCC, CLDN14, FGD1, APBA1, ZNF274, FNDC8,
ADAM21, CYP2B6, KEAP1, HOXB1, OR7A10, SORBS1, PDE2A, PLPP3, MYL10, FMNL1, ODR4, DVL2, CLASP1, NIBAN1, LOC124906748, SLC67A2, KRT38, FRAS1, NCOR2, OR1E2, SARM1, ZBTB5, ENTPD3, CDH20, SPTB,
PITX3, BRDT, DECR1, DNAAF3, ABCC5, CYP2A6, PKD2L1, TTC39A, SCGB1A1, BCL2L14, ARAP1, SH2D4A, CYTIP, DNTTIP2, IZUMO4, GCM1, GFRA4, CTNNA3, CRYBB3, DSCAM, WWC3, DENND2B, DPM2, GHRH, KRT16,
GUSB, VTCN1, TCF20, SPATA31A3, EYA1, LMO1, KRT9, MELTF, RFX3, CFAP410, GDAP1L1, ADAMTS7, ERCC5, GNAT2, FER, EMILIN2, DUOX1, LCN1, BAZ2A, GCC2, MRNIP, EXD3, NCF4, ELOVL5, IL17B,
ETV2, ZNF692, KRT14, GJC2, SCARA3, IL25, MROH7, DNAH3, SIGLEC8, TEX11, CDH22, ZNF821, MIMS2, GABRR2, NTN3, RGS9BP, ZFR2, STUM, CRNN, FKBPL, EDC4, TRIM6-TRIM34, FSCN3, SLC24A4, VASH1,
CYP4F12, MYOM1, KLK11, TRMO, ZNF276, SLC35A1, KCNS1, ARMH3, FAM13A, HPCAL4, RAB5B, GFAP, PCYT1B, SLC14A2, TNFSF14, HLA-DOA, CCDC40, AKAP3, IRAK4, GRIN2B, EFHC2, CLDN9, ATG2A, MXD1, BIN2,
DOCK5, STX10, OBP2B, KRT31, LGALS9C, FGF22, TBL1Y, MAP3K20, PRCC, WNT2, TP73, TBX6, H6PD, BDKRB1, AGTR2, GDF2, KCNC1, HPN, NPBWR2, CXCR5, SSTR4, DCLRE1B, ZNRF4, LY6G5C, HTR1E,
MC3R, EPN2, FAM149A, ABCC4, POFUT1, LOC122526780, ANKZF1, CRYBA4, DRD4, CBX1, EBI3, POU6F1, CCL13, OR52A1, LRBA, CHRM2, EDA2R, ZBTB38, STARD5, DIPK2B, FGR, MED31, ACR, ZNF507, DLX5,
CATSPERZ, CTRC, RXFP3, FBXL7, GPR12, TESMIN, LOC102723996, TBX5, TMEM109, CPTP, MOXD1, CLIP3, PIK3C3, NFATC4, TSKS, KCNJ2, MRTFB, SLC15A3, NDEL1, BRF1, NEURL1, ATP7A, CCDC70, SCN10A, HMX1,
DLGAP2, AJAP1, GNRH1, MMP25, KCNG1, COPS3, TG, ADARB1, GOLGA2, GABRG3, GAN, ADORA3, PHYHIP, IQSEC2, TSNAXIP1, PRX, CST8, SLC2A4, OR1E1, PDGFRA, ADAMTS6, HNRNPDL, NUP155, CD6, SEMA5A,
ZNF142, ADGRG3, ABO, GEMIN7, IL36G, IGFBP4, TLR3, HTR5A, CERS4, ACIN1, MYL3, PRPSAP2, VAX2, MAP1LC3C, MYH14, RAB27A, MYO19, LIMS2, CER1, SH2D2A, ARB2A, OAZ3, CCDC25, SAMD9, CDKL3

Decreased expression (1000):
RHOB, CXADR, SLC35F2, HACD3, S100P, IL17RB, LOC124907782, VAT1, TRIB3, UFM1, CDC25B, CCT4, OSTM1, BPHL, PSMD10, ATP6V0C, MT2A, ALDH1A1, ZFYVE21, GTF3A, TMEM230, MT1X, APPL2, TDG, S100A10,
KPNA2, IARS2, RPP40, RNF130, SNX10, NME1, DNAJC15, CCNB1, CIAPIN1, HSP90AA1, GMFB, NT5DC2, ADA, TM9SF3, FDX1, THSD1, RBM42, PECR, ANXA5, HPRT1, PSAT1, BIRC2, XPO7, SGPP1, PSMA6,
MRPL12, USP3, RMDN1, TOX3, UTP6, MT1G, SLC25A13, APOA2, MRPL57, PDLIM1, SLC25A32, CNDP2, TARBP1, STAT1, AMZ2, CNBP, C1QBP, MT1H, PCCB, ZBTB10, PSME1, VDAC1, CCDC47, NARS2, SESN1,
FN1, MRPL3, DHRS7, ADSL, TMEM135, NAE1, IST1, TCEAL2, FABP5, MRPS18B, ATP5F1B, UGT2B15, SIGIRR, IMP4, PSMA5, DCK, NR2F6, UBE2J1, AKR1A1, EEF1A2, SIRT7, RAB4A, GDF15, NXPE3, RWDD3,
CHGB, JPT1, CAPZB, TSPAN4, ZBTB35, DUSP3, RFC3, MT1F, DPP8, FGF9, MKNK1, MRPL39, AKR7A2, MKNK2, ARPC3, RNF34, PWP1, TRAPPC3, NARS1, KARS1, DDA1, NAA16, REG3A, PGAM4, MTERF3,
PLS3, CCT7, UBE2S, MYRIP, RFK, FBXL12, APOH, EIF2S3, LYSET, TEX10, VPS4B, LSM8, IFITM2, ASPSCR1, NQO2, IFI27, APEH, RANBP9, SINHCAF, PIGH, USPL1, FAIM, DDX56, IFITM3, CAMK2N1,
ENO1, GRID1, USP9X, FAM169A, CENPX, NOP56, FXN, SCG3, TIGAR, PHLDA2, CDC20, RCBTB1, SERPING1, IL13RA1, SUPT4H1, GDE1, ABHD10, KIF20A, GOT2, NME2, DEGS1, PSME2, NUDC, CLPX, UTP18,
NOP2, HACD2, TM4SF4, KRT20, PPP2R3C, PPIP5K1, IMPA1, SCYL2, NDUFA9, HLA-G, AATF, EXOC5, MFSD1, TYRP1, MTPAP, RRP12, NOL11, ZNF706, SCD, PLEKHA1, CAPRIN1, BSG, PDSS1, FASTKD5, MRPL42,
TFB2M, CDKN3, RGS18, DERA, PCK1, RIOX2, TRIM9, MISP, PACSIN2, ARHGDIA, DDX10, TMEM123, ZYX, TUBGCP5, FAM13B, MAP1LC3B, HIKESHI, HEXB, LACTB2, POMP, SLC25A1, SDF2L1, EFHD1, SH3GL2, KIZ,
RAB23, PMM2, PSMC5, ABHD17A, PTGES3, NUP37, UBE2N, POLR3F, EMC8, TEAD4, PPP1CC, TMEM177, CENPE, NOP16, CRY1, ADAM15, PRMT3, TTPA, ABHD17B, DCXR, GASK1B, EPB41L3, HLF, MMADHC, KCTD3,
DERL1, PLS1, DCTN4, PSMA3, ATF4, CBX4, RPF1, TPM4, MYO5C, SLC23A1, PTGDS, ANKRD49, CERK, RNF187, TMX1, ARPP19, GOLT1B, TLCD3A, PYGL, SNRPB, ABT1, PAH, YME1L1, PSMD12, ALG13,
ARF6, TFRC, BMP4, CBLL1, GDI2, CDCA4, MAVS, EI24, GSTT1, NPDC1, MT-ND5, CYB5A, SEC23A, HSPD1, BABAM1, HHEX, VAMP3, ATP5F1C, SOAT1, KRT8, MRPL35, COPS7A, RAD54L2, RABGGTB, PIEZO1,
DNAJB1, PDIA3, PUF60, LSG1, JAM3, BCAP31, IMPDH1, MORC4, SARS1, ALDH4A1, ABCC2, DSTN, ATAD2, ARHGEF3, SAP18, HNRNPF, IL17RA, REG1A, LYRM2, TIMM13, TPX2, ATIC, EEF1E1, SEPTIN2, CDPF1,
ACTR3, MICAL1, INSM1, DMAC2L, BBS4, ACTR10, NEK3, EPS8L3, GTF2H2C, SST, SDCBP, MAPKAPK5, RAI14, IRF3, G3BP1, HGS, MAFF, ABCG2, SERPINB8, MINDY3, TSNAX, TUBB2A, TBC1D31, ID2, CKMT1A,
BOP1, BZW2, ABCA8, NUDT15, C1S, DNASE2, EFR3A, CHRNA5, HILPDA, DDX39A, EIF3M, ZNF711, SEC61A2, TGFBR3, CSE1L, COMMD8, RWDD2A, MAP2K2, ETFA, MRPL4, PON2, SAE1, TMED2, ARL5A, LMCD1,
DDX1, HSPBAP1, PUS7, IFIT1, ECHDC2, NUAK2, RDH11, ADAM10, UNG, SRMS, MT1E, KCTD15, THOP1, ASAP1, DDOST, MGAT4A, PROM1, RIOK3, LSM4, SNRPF, FLNA, KXD1, AKR7A3, WDR45B, LYZ,
ALG8, MCOLN3, VMP1, GMDS, PRMT1, APEX1, MRPS35, ATP8B4, WDR1, CSGALNACT2, ADPRM, PLIN3, TOR1A, ACD, PSMD8, CREG1, ANAPC5, SLC25A6, GUF1, TPD52-MRPS28, ACTA2, TXLNG, CBFB, SKIC8, CXCL5,
TMEM164, H1-10, ITM2B, LRRC2, RFNG, DET1, GPS1, GNA13, EMC9, PRMT5, ACTR2, BFAR, MLH1, ACSL6, FABP1, NUBPL, WBP4, RIPPLY2-CYB5R4, KITLG, DKC1, MAB21L2, TRIM27, FAM8A1, KRT18, STXBP3,
DDX47, DHRS2, RIPK1, TOM1L1, UCK2, RCAN3, GYG1, CORO1C, SH3BP4, NUP62CL, PLPBP, R3HCC1L, PSMA1, IL18, HSPA12A, ARPC1B, CSF1R, CALR, SDHD, PSMB9, MAT2A, AKIRIN1, TBCB, RPS6KA1, MPHOSPH8,
STX7, MRPS33, PAX6, TRIAP1, LAMP5, SHTN1, ZCCHC2, NPTX1, DMAP1, SS18L1, PEG10, TXNL1, PSPC1, RNFT1-DT, HLA-E, SLC27A2, RPL36AL, PTPN11, CNIH1, F2RL1, TSPAN7, CRIP2, EFHD2, NONO, CA2,
GRHPR, PLP1, NR1H4, HIRIP3, ATP6V1E1, MAPRE1, SDHAF3, SORBS3, HSD11B2, DAPL1, ISG15, LLGL2, SNRPB2, PLK2, PBK, RPS6KA3, TRABD, REEP4, DAD1, GARS1, RNF128, CYB5B, APRT, TBL1XR1, ACTN1,
HSP90AB1, USP6NL, CERS2, PRR13, LNX1, ANP32A, MCAT, CCNB1IP1, HOMER3, TNFRSF10B, NAALAD2, APOE, WARS1, COL4A5, PHOSPHO2-KLHL23, PSMC1, DTNA, RRN3, SLC35A5, MTMR6, SUPV3L1, NID1, CADM1, UQCRC1, DYNC2H1,
HSPB1, PSMB7, TBC1D1, CALM1, MRPS31, CXCL9, PNMA8A, USP21, SRSF9, CHD1L, TKT, MCL1, SCGN, LRRFIP1, CSRP2, DCT, C1QTNF3, TMA7, SRSF8, SLC38A2, MKKS, OAS3, TNS3, MIS18A, TCF21,
HSPA9, HTD2, MYO5A, APLP1, ZBED4, DENND5B, GATA6, AIMP2, STXBP2, EVL, CLDN6, CTSC, SUGCT, CYBC1, ZNF668, ISCA1, CHST15, BMP2, ZFAND5, SCML1, QTRT1, RAPGEF4, RTRAF, ZFR, FKBP1C,
GCFC2, ZW10, S100A14, CAB39, ERAP2, DZIP3, FGFR4, SLC25A3, MAPK1, R3HDM4, VCPKMT, RHOBTB3, PRUNE2, ARL6IP5, ADPGK, RTN4, TRIM37, LOC122539214, NUFIP1, ACOX2, ARF4, LSR, CCT5, MACROH2A1, VANGL1,
VLDLR, EAPP, NTAQ1, PROX1, PARP4, CTPS2, DNAJA1, TCTA, HSPG2, POLR3E, CDC37, DYNLT3, ZMYM5, H2AZ2, SCAF4, PRKACB, MRPS22, ACAA1, EXOSC5, LOC124905557, HAPLN1, GPRC5C, CTAGE8, FERMT1, SRSF5,
NOL4, ARHGAP29, CCNC, TCEAL1, RAD21, BANK1, TERF1, NFYB, FAM216A, DR1, HNRNPAB, PHB2, GTPBP3, FBXO21, RAB11A, TRAM1, ATP6V1A, COX11, GNG10, SETMAR, BBS7, BPNT2, SSBP1, ESD, SNTB1,
PRKAA1, RNF14, CYP3A5, AOX1, LARP1, MEF2A, AIDA, SAYSD1, MAFG, CUL2, SPRYD7, PSMC4, ZNF232, ELL3, IGF2BP3, ETFB, EDC3, SOWAHC, CHEK1, ALG5, CTNND2, PSMD1, RUNDC3B, SAMM50, PI4KA,
MYZAP, DBR1, EDNRB, RABEPK, BUB3, PSMB8, LGALS4, ELP5, PIK3R2, FBL, CCDC198, SCRIB, VCAM1, ZNF195, MOSPD1, TXNL4B, ACSS3, WAC, PLXNB2, PYROXD1, CDR2, MEP1A, ADISSP, TSPAN8, ETF1,
LILRB4, METTL3, FBXL6, RAP2C, GNS, CDC25C, UTP14A, DIP2C, ACTR6, PNO1, DHFR, SNX17, KBTBD11, EIF3CL, HELZ, PRPS1L1, POLD4, UBA1, LIG4, EPHX2, MRPL46, CCT8, TIMM44, PRRG1, WWP1,
RRS1, SRSF10, TGFBR2, BNIP2, SLC9D1, ASNS, ELOC, UBC, KLF11, ZNF593, PLCL1, MELK, NOC3L, NAALADL1, NEDD8, HNRNPH2, MPHOSPH9, CDYL, LDLR, MOAP1, PAM16, TNFRSF12A, DSTYK, FLNB, GTPBP4,
APIP, LCK, GABPA, ABCB1, LRPPRC, ZMAT3, ZNF10, IFT88, AASDHPPT, METTL17, TMX2, MRPL34, ARCN1, MGST3, PGK1, ZWILCH, IER2, RAD51C, SNCAIP, NOL7, DDX19A, MED17, TENT2, PCSK1, TMSB15B,
XAF1, IARS1, DDX5, FMR1, MRTO4, SQSTM1, SNX4, NFKBIA, LOC102724594, GPRASP1, SEC31B, RPRD1A, AEBP1, FNDC3B, TSPAN6, ZNF573, NR1H3, CDC42, HMMR, RNF13, PRDX1, NPR2, ADAMDEC1, FRY, RDX,
CPAMD8, ZFAND1, ZFYVE16, IKZF5, YAP1, MARCHF5, KRABD4, PCNP, RAN, DLAT, SRFBP1, NDRG1, ABI1, COPB1, IL32, SPRED2, SYNE3, SAP30L, DHX16, CES2, NUDT9, TIPIN, POLR3G, SCAND1, CRK,
TUBGCP2, PPIP5K2, SERINC5, CNTNAP2, CLNS1A, PDCD6IP, EMP2, LMO2, CHMP2B, ANXA4, POLR1F, ACY1, KCTD20, EXOSC8, CYP26B1, HACL2, TUSC2, STIP1, HIPK3, REG1B, EIF3I, EIF2S1, CEBPG, UCHL3, GINS1,
LGALS3BP, YRDC, USP36, STX3, FXYD2, UBE2E1, BTN2A1, ADNP2, TFEC, PTK2, METTL16, ZNF518A, N4BP2L2, P2RY14, CNIH4, KIF23, VARS1, ELOF1, SMPDL3A, VPS8, MAP7D1, EML1, HNRNPU, ERP29, ZNF559-ZNF177,
THBS1, PDE3B, AIRIM, TACC1, USP18, NDUFS2, NYNRIN, LSM14A, MAP4K5, TTC13, ARHGEF6, BIRC3, ACSBG1, SDR39U1, ATG4A, NDUFA10, PACS2, FUBP3, MICU2, CD99, PLEKHF2, DECR2, HLA-F, UBA2, NAP1L2,
GDAP1, MAPKAP1, PSEN1, IFI44L, ADGRG6, MTUS1, ATG7, CARHSP1, AP1S1, SMIM5, RAB11FIP2, NFATC2IP, OCRL, MSANTD3-TMEFF1, COL8A2, HTATSF1, PLN, PPA1, LORICRIN, FNBP1L, CTSD, CDC40, YBX1, FCGR1A, CCR7,
FAR2, POP5, TRIM23, RPL4, XPO4, ARFGEF2, MRPL23, TIMM10, OSBPL10, MED6, FBXO28, PCTP, UGT2A3, ZNHIT6, LRRC8D, PIK3C2A, ID3, ATOX1, IER3, CREBL2, YIF1A, ENY2, RAB3B, RNPS1, NAGPA,
KPNA5, KCNMB4, IDH3B, BOLA2B, SRSF3, NTAN1, COL15A1, PFN2, PLOD1, GID8, SDHB, LPIN1, NAA10, RAB7A, MEX3D, CASP9, CHUK, SNAP23, ATP5PB, HNRNPK, RNPEP, LGALSL, TNFRSF25, PYCR1, CCT3
